# Palmatine (chloride)_C-33 A

Organism: Homo sapiens
Source: Harmonizome dataset Tahoe Therapeutics Tahoe 100M Perturbation Atlas
Set type: drug perturbation
Association: gene-drug perturbation associations by differential expression of gene following drug perturbation
Measurement: gene expression by RNA-seq

Palmatine (chloride) perturbation in C-33 A cell line (Tahoe Therapeutics)

Increased expression (100):
STAT1, COL5A2, ZNF608, VCL, HNRNPA2B1, SLIT2, IFI6, ADGRG6, RIGI, TOX, HSP90AA1, TENM3, EIF2AK2, RAD51B, SOX5, BNC2, JMJD1C, IMMP2L, EIF4G3, SEMA3D, NALF1, CDH18, PDE4D, FBXL7, VMP1,
USP9X, SFPQ, CENPF, NFAT5, RRM2, ZSWIM6, WLS, YBX1, ARID1B, UBR4, PNPT1, SMC4, ASPH, HUWE1, MLIP, ENO1, EXOC4, NRDC, NR4A3, CELF2, ERBB4, MAP3K14, ZFAND3, MCL1, CARD18,
ZC3HAV1, PRKDC, APLP2, CCSER1, HNRNPA1, CAPZB, CTNNA1, BPTF, ATG10, APBB2, DSCAM, SIK3, SYNE2, PCM1, CCDC88A, TRIP12, NFIB, CENPE, TOP2A, RPS2, PMP22, YAP1, EXT1, PRICKLE1, WWOX,
TPM4, ATAD2, TEAD1, USP34, HP1BP3, DNAJC5, CEP250, LRBA, ZNF644, FNDC3B, GSK3B, ARIH1, FERMT2, ZC3H12B, ASPM, ANKRD17, OSBPL10, SETX, SIPA1L1, ADAR, CTNND1, ISG15, NBEA, MAML3, CADM2

Decreased expression (100):
- SCD (stearoyl-CoA desaturase)
- GAPDH (glyceraldehyde-3-phosphate dehydrogenase)
- ERO1A (endoplasmic reticulum oxidoreductase 1 alpha)
- RPS6 (ribosomal protein S6)
- HSPA5 (heat shock protein family A (Hsp70) member 5)
- ALDH7A1 (aldehyde dehydrogenase 7 family member A1)
- RBPJ (recombination signal binding protein for immunoglobulin kappa J region)
- HSP90B1 (heat shock protein 90 beta family member 1)
- EEF2 (eukaryotic translation elongation factor 2)
- PTMA (prothymosin alpha)
- NPAS3 (neuronal PAS domain protein 3)
- PABPC1 (poly(A) binding protein cytoplasmic 1)
- TMSB10 (thymosin beta 10)
- EFNA5 (ephrin A5)
- KDM3A (lysine demethylase 3A)
- RPL4 (ribosomal protein L4)
- RPS24 (ribosomal protein S24)
- ARB2A (ARB2 cotranscriptional regulator A)
- FMNL2 (formin like 2)
- UBR5 (ubiquitin protein ligase E3 component n-recognin 5)
- NPM1 (nucleophosmin 1)
- RPS21 (ribosomal protein S21)
- RPL35A (ribosomal protein L35a)
- RPL34 (ribosomal protein L34)
- NGLY1 (N-glycanase 1)
- P4HA1 (prolyl 4-hydroxylase subunit alpha 1)
- ZNF544 (zinc finger protein 544)
- WDR45B (WD repeat domain 45B)
- MAP4 (microtubule associated protein 4)
- PTTG1IP (PTTG1 interacting protein)
- RPL23 (ribosomal protein L23)
- PIK3C2A (phosphatidylinositol-4-phosphate 3-kinase catalytic subunit type 2 alpha)
- RPL11 (ribosomal protein L11)
- GNPDA1 (glucosamine-6-phosphate deaminase 1)
- P4HB (prolyl 4-hydroxylase subunit beta)
- ACTG1 (actin gamma 1)
- KIAA1958 (KIAA1958)
- SEC63 (SEC63 protein translocation regulator)
- MXI1 (MAX interactor 1, dimerization protein)
- UBE2V1 (ubiquitin conjugating enzyme E2 V1)
- LIMS1 (LIM zinc finger domain containing 1)
- GRID2 (glutamate ionotropic receptor delta type subunit 2)
- SLF1 (SMC5/6 complex localization factor 1)
- INSIG2 (insulin induced gene 2)
- CCT4 (chaperonin containing TCP1 subunit 4)
- RPS19 (ribosomal protein S19)
- RPL6 (ribosomal protein L6)
- ACACA (acetyl-CoA carboxylase alpha)
- FBL (fibrillarin rRNA 2'-O-methyltransferase)
- RPL37A (ribosomal protein L37a)
- ATRN (attractin)
- SUN1 (Sad1 and UNC84 domain containing 1)
- ZFP64 (ZFP64 zinc finger protein)
- CAVIN1 (caveolae associated protein 1)
- SRRM2 (serine/arginine repetitive matrix 2)
- EMP1 (epithelial membrane protein 1)
- RPL26 (ribosomal protein L26)
- CTNNA2 (catenin alpha 2)
- RPL31 (ribosomal protein L31)
- HMGA1 (high mobility group AT-hook 1)
- ARHGAP32 (Rho GTPase activating protein 32)
- RPS11 (ribosomal protein S11)
- RSL1D1 (ribosomal L1 domain containing 1)
- RPS13 (ribosomal protein S13)
- LARS1 (leucyl-tRNA synthetase 1)
- FOXK2 (forkhead box K2)
- TPD52 (tumor protein D52)
- TENM2 (teneurin transmembrane protein 2)
- UBE2E2 (ubiquitin conjugating enzyme E2 E2)
- GBE1 (1,4-alpha-glucan branching enzyme 1)
- RPL14 (ribosomal protein L14)
- FASN (fatty acid synthase)
- RPL32 (ribosomal protein L32)
- LARP1 (La ribonucleoprotein 1, translational regulator)
- MAP4K5 (mitogen-activated protein kinase kinase kinase kinase 5)
- SOX4 (SRY-box transcription factor 4)
- CAMKMT (calmodulin-lysine N-methyltransferase)
- RPS17 (ribosomal protein S17)
- RAP1B (RAP1B, member of RAS oncogene family)
- RPS5 (ribosomal protein S5)
- RNF145 (ring finger protein 145)
- PFKFB4 (6-phosphofructo-2-kinase/fructose-2,6-biphosphatase 4)
- FOXO3 (forkhead box O3)
- RPL19 (ribosomal protein L19)
- GARS1 (glycyl-tRNA synthetase 1)
- RPL36 (ribosomal protein L36)
- P4HA2 (prolyl 4-hydroxylase subunit alpha 2)
- TAF1D (TATA-box binding protein associated factor, RNA polymerase I subunit D)
- ZNF217 (zinc finger protein 217)
- RNF130 (ring finger protein 130)
- KCNH7 (potassium voltage-gated channel subfamily H member 7)
- GOLGA4 (golgin A4)
- RPS28 (ribosomal protein S28)
- CSDE1 (cold shock domain containing E1)
- TPST1 (tyrosylprotein sulfotransferase 1)
- RPS8 (ribosomal protein S8)
- KMT2C (lysine methyltransferase 2C)
- SREBF2 (sterol regulatory element binding transcription factor 2)
- ARF1 (ARF GTPase 1)
- RFX2 (regulatory factor X2)
